Gene list: Busulfan_NCI-H1573
Species: Homo sapiens
Database: Harmonizome dataset Tahoe Therapeutics Tahoe 100M Perturbation Atlas
Description: Busulfan perturbation in NCI-H1573 cell line (Tahoe Therapeutics)
Set type: drug perturbation
Association: gene-drug perturbation associations by differential expression of gene following drug perturbation
Measurement: gene expression by RNA-seq

Increased expression (100):
- GRAMD1B (GRAM domain containing 1B)
- EGFR (epidermal growth factor receptor)
- PDE4D (phosphodiesterase 4D)
- TXNRD1 (thioredoxin reductase 1)
- CXCL8 (C-X-C motif chemokine ligand 8)
- HSP90AA1 (heat shock protein 90 alpha family class A member 1)
- THSD4 (thrombospondin type 1 domain containing 4)
- FAM13A (family with sequence similarity 13 member A)
- MYOF (myoferlin)
- HSP90B1 (heat shock protein 90 beta family member 1)
- ERRFI1 (ERBB receptor feedback inhibitor 1)
- ENO1 (enolase 1)
- PM20D1 (peptidase M20 domain containing 1)
- PABPC1 (poly(A) binding protein cytoplasmic 1)
- ELL2 (elongation factor for RNA polymerase II 2)
- PHLDA1 (pleckstrin homology like domain family A member 1)
- CYP24A1 (cytochrome P450 family 24 subfamily A member 1)
- SLTM (SAFB like transcription modulator)
- CEMIP (cell migration inducing hyaluronidase 1)
- SPAG9 (sperm associated antigen 9)
- NAMPT (nicotinamide phosphoribosyltransferase)
- HERC4 (HECT and RLD domain containing E3 ubiquitin protein ligase 4)
- FNDC3B (fibronectin type III domain containing 3B)
- ASPH (aspartate beta-hydroxylase)
- TOP1 (DNA topoisomerase I)
- GCLC (glutamate-cysteine ligase catalytic subunit)
- LDHA (lactate dehydrogenase A)
- INTS6 (integrator complex subunit 6)
- CAPZA2 (capping actin protein of muscle Z-line subunit alpha 2)
- ATP2B1 (ATPase plasma membrane Ca2+ transporting 1)
- HIVEP2 (HIVEP zinc finger 2)
- RICTOR (RPTOR independent companion of MTOR complex 2)
- RUNX1 (RUNX family transcription factor 1)
- ARRDC3 (arrestin domain containing 3)
- PCBP2 (poly(rC) binding protein 2)
- NFKB1 (nuclear factor kappa B subunit 1)
- USP34 (ubiquitin specific peptidase 34)
- ITGB1 (integrin subunit beta 1)
- SEMA3C (semaphorin 3C)
- HELZ (helicase with zinc finger)
- SMAD3 (SMAD family member 3)
- HNRNPU (heterogeneous nuclear ribonucleoprotein U)
- KCNMA1 (potassium calcium-activated channel subfamily M alpha 1)
- HSP90AB1 (heat shock protein 90 alpha family class B member 1)
- MAP7 (microtubule associated protein 7)
- PKM (pyruvate kinase M1/2)
- GSK3B (glycogen synthase kinase 3 beta)
- KTN1 (kinectin 1)
- USP9X (ubiquitin specific peptidase 9 X-linked)
- BIRC3 (baculoviral IAP repeat containing 3)
- TBC1D22A (TBC1 domain family member 22A)
- KMT2E (lysine methyltransferase 2E (inactive))
- MAP3K20 (mitogen-activated protein kinase kinase kinase 20)
- LRBA (LPS responsive beige-like anchor protein)
- CANX (calnexin)
- MORF4L2 (mortality factor 4 like 2)
- NPAS2 (neuronal PAS domain protein 2)
- HBP1 (HMG-box transcription factor 1)
- HSPD1 (heat shock protein family D (Hsp60) member 1)
- HUWE1 (HECT, UBA and WWE domain containing E3 ubiquitin protein ligase 1)
- PGK1 (phosphoglycerate kinase 1)
- PDLIM5 (PDZ and LIM domain 5)
- RBPJ (recombination signal binding protein for immunoglobulin kappa J region)
- ARIH1 (ariadne RBR E3 ubiquitin protein ligase 1)
- VMP1 (vacuole membrane protein 1)
- APLP2 (amyloid beta precursor like protein 2)
- RIMS2 (regulating synaptic membrane exocytosis 2)
- MKI67 (marker of proliferation Ki-67)
- HSPA5 (heat shock protein family A (Hsp70) member 5)
- PPFIA1 (PPFI scaffold protein A1)
- ZNF638 (zinc finger protein 638)
- FHIP1A (FHF complex subunit HOOK interacting protein 1A)
- DNAJC3 (DnaJ heat shock protein family (Hsp40) member C3)
- RNF145 (ring finger protein 145)
- MED13L (mediator complex subunit 13L)
- ANXA2 (annexin A2)
- NIPBL (NIPBL cohesin loading factor)
- HNRNPA2B1 (heterogeneous nuclear ribonucleoprotein A2/B1)
- JMJD1C (jumonji domain containing 1C)
- GPHN (gephyrin)
- UVRAG (UV radiation resistance associated)
- NCKAP1 (NCK associated protein 1)
- SMYD3 (SET and MYND domain containing 3)
- MATR3 (matrin 3)
- TNFAIP8 (TNF alpha induced protein 8)
- IMMP2L (inner mitochondrial membrane peptidase subunit 2)
- ETS1 (ETS proto-oncogene 1, transcription factor)
- HOMER1 (homer scaffold protein 1)
- NFAT5 (nuclear factor of activated T cells 5)
- ANKRD17 (ankyrin repeat domain 17)
- TPD52 (tumor protein D52)
- DYNC1H1 (dynein cytoplasmic 1 heavy chain 1)
- ROBO1 (roundabout guidance receptor 1)
- PITPNC1 (phosphatidylinositol transfer protein cytoplasmic 1)
- NAP1L1 (nucleosome assembly protein 1 like 1)
- DYRK1A (dual specificity tyrosine phosphorylation regulated kinase 1A)
- ANKRD11 (ankyrin repeat domain 11)
- FNDC3A (fibronectin type III domain containing 3A)
- PPP6R3 (protein phosphatase 6 regulatory subunit 3)
- UBR5 (ubiquitin protein ligase E3 component n-recognin 5)

Decreased expression (100):
- TMSB10 (thymosin beta 10)
- GPRC5A (G protein-coupled receptor class C group 5 member A)
- EGR1 (early growth response 1)
- CEACAM5 (CEA cell adhesion molecule 5)
- HLA-B (major histocompatibility complex, class I, B)
- NDRG1 (N-myc downstream regulated 1)
- OSMR (oncostatin M receptor)
- TRIM56 (tripartite motif containing 56)
- IFI6 (interferon alpha inducible protein 6)
- ACTG1 (actin gamma 1)
- LAMC2 (laminin subunit gamma 2)
- ACSL3 (acyl-CoA synthetase long chain family member 3)
- BLZF1 (basic leucine zipper nuclear factor 1)
- PATJ (PATJ crumbs cell polarity complex component)
- CST3 (cystatin C)
- RNF213 (ring finger protein 213)
- ZMYND8 (zinc finger MYND-type containing 8)
- AKR1C1 (aldo-keto reductase family 1 member C1)
- HELZ2 (helicase with zinc finger 2)
- PARP14 (poly(ADP-ribose) polymerase family member 14)
- ST14 (ST14 transmembrane serine protease matriptase)
- TPT1 (tumor protein, translationally-controlled 1)
- TJP1 (tight junction protein 1)
- ADGRF1 (adhesion G protein-coupled receptor F1)
- KRT18 (keratin 18)
- NPC1 (NPC intracellular cholesterol transporter 1)
- MYO1D (myosin ID)
- MYL12A (myosin light chain 12A)
- RHOV (ras homolog family member V)
- NSUN6 (NOP2/Sun RNA methyltransferase 6)
- SMIM31 (small integral membrane protein 31)
- HM13 (histocompatibility minor 13)
- STAT1 (signal transducer and activator of transcription 1)
- CTNND1 (catenin delta 1)
- ELF3 (E74 like ETS transcription factor 3)
- MKNK2 (MAPK interacting serine/threonine kinase 2)
- SCD (stearoyl-CoA desaturase)
- RABGEF1 (RAB guanine nucleotide exchange factor 1)
- GNB1 (G protein subunit beta 1)
- SLC16A3 (solute carrier family 16 member 3)
- S100A10 (S100 calcium binding protein A10)
- CEACAM6 (CEA cell adhesion molecule 6)
- ADAR (adenosine deaminase RNA specific)
- LMO7 (LIM domain 7)
- GNPDA1 (glucosamine-6-phosphate deaminase 1)
- CCND1 (cyclin D1)
- PMP22 (peripheral myelin protein 22)
- NT5C2 (5'-nucleotidase, cytosolic II)
- CAV1 (caveolin 1)
- TNS3 (tensin 3)
- SP100 (SP100 nuclear body protein)
- GOLGA3 (golgin A3)
- STAT2 (signal transducer and activator of transcription 2)
- RIN2 (Ras and Rab interactor 2)
- LPP (LIM domain containing preferred translocation partner in lipoma)
- MGAT4C (MGAT4 family member C)
- PTGS2 (prostaglandin-endoperoxide synthase 2)
- AHNAK2 (AHNAK nucleoprotein 2)
- KRT19 (keratin 19)
- IFI44L (interferon induced protein 44 like)
- PLSCR1 (phospholipid scramblase 1)
- RPL34 (ribosomal protein L34)
- TPTEP2-CSNK1E (TPTEP2-CSNK1E readthrough)
- RPS21 (ribosomal protein S21)
- AHNAK (AHNAK nucleoprotein)
- CAP1 (cyclase associated actin cytoskeleton regulatory protein 1)
- EIF2AK2 (eukaryotic translation initiation factor 2 alpha kinase 2)
- PHLDB2 (pleckstrin homology like domain family B member 2)
- TCF25 (TCF25 ribosome quality control complex subunit)
- S100A9 (S100 calcium binding protein A9)
- OAS1 (2'-5'-oligoadenylate synthetase 1)
- MT1X (metallothionein 1X)
- PLAUR (plasminogen activator, urokinase receptor)
- S100A6 (S100 calcium binding protein A6)
- RAP2B (RAP2B, member of RAS oncogene family)
- EFNA5 (ephrin A5)
- PLEC (plectin)
- CP (ceruloplasmin)
- ATP1B1 (ATPase Na+/K+ transporting subunit beta 1)
- GSE1 (Gse1 coiled-coil protein)
- ANKRD12 (ankyrin repeat domain 12)
- TMTC2 (transmembrane O-mannosyltransferase targeting cadherins 2)
- RAB27B (RAB27B, member RAS oncogene family)
- SENP5 (SUMO specific peptidase 5)
- LRP10 (LDL receptor related protein 10)
- OAS3 (2'-5'-oligoadenylate synthetase 3)
- FRY (FRY microtubule binding protein)
- SDC4 (syndecan 4)
- ITGB5 (integrin subunit beta 5)
- GM2A (ganglioside GM2 activator)
- IGFBP5 (insulin like growth factor binding protein 5)
- IER5 (immediate early response 5)
- CDR2 (cerebellar degeneration related protein 2)
- ZNFX1 (zinc finger NFX1-type containing 1)
- NR4A1 (nuclear receptor subfamily 4 group A member 1)
- DUSP5 (dual specificity phosphatase 5)
- CASP4 (caspase 4)
- CIB1 (calcium and integrin binding 1)
- GOSR2 (golgi SNAP receptor complex member 2)
- LAP3 (leucine aminopeptidase 3)
